Gene set: GSE87144_3_v_1_rorc_mouse
Species: Mus musculus (genes given as human orthologs)
Database: Harmonizome dataset RummaGEO Gene Perturbation Signatures
Description: vehicle control vivo us pid20985 rna seq 23apr2014 sample type c57/bl6 thymocytes vs rorc ko thymic lymphoma cells mirg1 gfp us pid20985 rna seq 21apr2014 sample type transfection migr1 (RummaGEO, )
Study: GSE87144
Link: https://rummageo.com/term-search?q=GSE87144
Set type: gene perturbation
Association: gene-gene perturbation associations by differential expression of genes across RNA-seq samples from NCBI GEO
Measurement: gene expression by RNA-seq

Increased expression (12):
- MCM6 (minichromosome maintenance complex component 6)
- GMPPA (GDP-mannose pyrophosphorylase A)
- TSN (translin)
- CACNG4 (calcium voltage-gated channel auxiliary subunit gamma 4)
- RPL7 (ribosomal protein L7)
- USP37 (ubiquitin specific peptidase 37)
- IL10 (interleukin 10)
- EEF1B2 (eukaryotic translation elongation factor 1 beta 2)
- AFDN (afadin, adherens junction formation factor)
- CHRND (cholinergic receptor nicotinic delta subunit)
- RELCH (RAB11 binding and LisH domain, coiled-coil and HEAT repeat containing)
- KLHL30 (kelch like family member 30)

Decreased expression (1401):
EMD, TSTD1, HNRNPU, TNFSF4, KIF14, KLHL6, CCDC170, ODR4, CDC73, GTF2B, HNRNPAB, RGL1, JAK1, SELENOW, P4HA1, APBA3, CENPL, CCNDBP1, EDEM3, HDAC7, TRAF5, GZMM, S1PR4, ADAMTS14, RTN3,
RMND1, NDRG1, PRELID1, TIMM29, ADSS2, UBL3, FBXL20, TMEM222, LPGAT1, GIMAP4, TSEN15, TAB2, PLAGL1, CD2, TOX4, TNKS2, ARHGAP45, TMEM71, SNX25, ARMCX2, GLYR1, DCAF6, CDV3, ADD3, CBARP,
HACE1, BTG2, INTS7, SWT1, SMOC1, RAPGEF3, PEX3, SLC43A2, RAB43, ZDHHC9, SYNJ1, SIRT1, PRPF38A, SYAP1, PARP3, FKBP5, XAF1, NR4A1, C11orf68, ACTN4, RDH11, CEP95, CDC34, ARHGEF1, ATP6V0C,
ENDOU, PHC2, PHLDA3, IZUMO4, CD24, AFG1L, TEKTIP1, GLT8D2, UQCC6, HBP1, CACTIN, LMAN2, PARP1, PHACTR2, ADARB1, PINK1, KDM5B, CABLES2, ZNF280B, HIBADH, DNA2, GRAMD1A, NUDT3, FBXO46, RNF217,
SLC25A17, MAP3K14, ZBTB7B, VASP, PARP9, GPR25, BTF3, BCL6, MED16, TMSB4X, SLC25A16, CNN2, TFAM, TRAPPC10, TSLIG3B, IL18RAP, ADORA2A, MTRES1, TNRC18, ATXN7L3, ADAR, TNS1, HCLS1, PSAP, SLAMF9,
ZFP36L1, ASCC1, KIF21B, XBP1, ANKRD54, MAGI3, WASF1, TSPYL1, GUCD1, DNAJB12, RIPOR2, DAD1, POU2F1, PUF60, MAP2K2, PDE7B, PDSS2, EFNA2, RTN4IP1, ZNF322, QSOX1, L3MBTL3, GNAS, NPC2, DNTT,
ATXN7L1, AIG1, CDK13, PARP14, ANAPC16, GBA1, CNST, SNX6, KLHL20, CAP1, SZT2, SEC63, LCP2, HK1, ESYT2, TADA1, CCNG2, COPA, G0S2, NEBL, UTP25, FSTL3, SLAMF8, RTKN2, HCFC1R1,
ATG5, MIER2, CNBD2, ACVRL1, SMDT1, AKAP13, PKN1, HACL2, ECHDC1, DAZAP1, GNA15, ABCA1, SMPD2, CLK3, ARL5C, CRYBG1, GMPR2, RRP1, NOSIP, PIGQ, HECTD3, DDIT3, JUNB, CAMK1G, PSMB3,
ZBTB7A, RAC2, C16orf54, NTRK3, RRP7A, PRF1, F11R, DUSP10, LTB, MCM4, PSMA7, SEPTIN10, FLOT2, PIGC, RRP15, ATG4D, LCP1, DIP2A, ANKRD6, AKAP7, SERINC1, TPD52, RAP1B, ID3, SPTY2D1,
PPIF, IGFBP4, SPINT2, MKRN1, EIF3K, GOPC, MIA3, OLIG3, PPP1R18, RNASEL, MTARC2, CREBRF, TFB2M, ABHD17A, PACSIN1, SECISBP2L, RELB, ITM2B, NHERF1, TMSB10, CD48, FGF13, RPS10, DCPS, SDR39U1,
ANAPC2, KLF16, HIVEP1, PKIB, NPC1, VAMP8, RPS6, SYDE1, PLEKHJ1, KIFAP3, BIN2, PEBP1, EMILIN1, CCDC6, CDK1, DIP2B, THEMIS, PCGF5, TMA7, RPS6KC1, KIF5B, ERAP1, CELF5, MXD1, GDI2,
POU6F1, HDDC2, STRAP, LYSMD3, PPIL1, GPR161, KLF2, MAP3K1, CD52, TLE6, DCAF12, CD6, GORAB, IQGAP2, PARP4, PIK3R1, ZBTB1, LIMS1, CCDC181, ESYT1, SDF4, ATP5PB, DENND1B, IFNGR2, RNF146,
NUAK2, KDM7A, ZFP36, N4BP3, CBX8, YIPF3, BEND3, TTC7B, DNAJB1, TSPAN33, CYFIP2, AHCTF1, ZFR2, IL2RB, STAT4, ZFP36L2, TOB2, MEN1, SKP2, KIAA0040, PDXK, ZNF251, PGM2L1, RAB10, SUPV3L1,
ARRB1, LY9, CNP, PPP2R5A, SGK1, CHD1, ABRACL, TRAM2, RFXAP, TNK2, SYT14, KLF6, ACBD6, SMARCA4, ATP5F1D, NCDN, SMARCA2, RAG2, ZCCHC12, TMEM62, CMTM6, SHISA5, KHSRP, ITGB2, DYRK1B,
SCAMP4, TSC22D4, DUSP12, XPR1, CDYL2, DESI2, NUSAP1, COX20, WBP2, KCNH3, IFNGR1, SLAIN1, EPHB6, GLUL, SNAP23, TBX19, PDCD5, FAM174C, TBATA, TOR1AIP1, TOR3A, SMARCD2, SNX3, CR1L, CENPF,
PER1, PRMT5, CDC42BPA, ASB8, LAPTM5, DNAJC12, GMFG, TNFAIP3, PARK7, APH1A, DGKA, STMN1, GNG7, RRAGC, SON, RASGRP2, HSD11B1, PWWP3A, OSTM1, KCNAB2, NECTIN4, HERC2, LRP10, MEX3D, POFUT2,
TBC1D15, CFAP126, UHRF2, SYNE1, AIFM2, PDK1, FAS, UBE2G2, WDR26, HNRNPM, BSG, EEIG1, CISD1, DISP1, ENPP1, DEF6, MIXL1, SERPINC1, GRIN3B, RAD1, SLC36A4, FCRLA, BAHCC1, NRBF2, CSRP1,
SAMD1, AFF3, DEGS1, CIRBP, UCHL5, COL6A2, UBQLN2, PAIP2, CDC37, PLPPR3, ITGA4, NAV1, SUSD4, DCAF8, IVNS1ABP, NABP2, RCSD1, CACNA1E, CHD9, QRSL1, PTPN14, FAM78A, WDTC1, AHI1, DIAPH1,
CDH23, MBD5, ACADM, NSG2, SP3, THY1, TJP3, HSBP1, SERTAD4, TMEM63A, SLX9, METTL13, TNRC6B, CERK, FKBP8, CCDC91, TDG, SUMO3, EPRS1, TNIK, RUFY2, MTFR2, DR1, SH2D2A, SLAMF6,
SMYD3, NECAP2, C1orf53, ATP5F1A, LMBR1L, IL2RA, SP2, FASLG, CSNK2B, RGS1, COQ8A, ITPRIPL1, RO60, RNPEP, ZBTB24, TCP11L2, RPL23A, FAM20B, CFL1, PLD3, MRPS34, CHD2, PSME2, PEA15, MGST3,
LGALS1, LCK, PITPNM1, GABARAP, SLC39A7, KIAA0930, TMCO1, CTSB, SFPQ, CDC40, MIDN, CCR7, USF2, HHIPL2, RNF103, CSTB, KLHDC3, KIF3B, MBTPS1, KHNYN, ITGAE, DPP3, INTS8, RPL26, PPM1H,
LAD1, KCNH2, NIBAN1, PEX7, PALM, C19orf53, CNIH4, RAB5C, SLC67A2, S100A10, IL4R, KIFBP, TLE2, CORO1A, HERC4, NHSL1, LY6E, GADD45B, ATP5PD, ATCAY, VTA1, RTP4, ARFGEF3, TAP1, AIDA,
PRRC2A, GIPC3, CLIC1, ARHGAP27, DAZAP2, LAMB3, PTGER4, PDCD1, R3HDM4, GPR146, CCT5, SDCCAG8, NPHS2, RNF5, PCBP1, ATF3, BTD, PCMT1, CD8B, COMT, RNF126, SAMD3, ST8SIA1, PCMTD2, ABCF3,
UAP1, ADAT2, SRP14, NFATC2, KISS1R, SASH1, REPS1, CALM2, TECR, GRAMD1B, GSK3B, ADA, SOX4, DDX50, WDR1, SHPRH, RRP36, AP2B1, HLX, MICAL1, PTTG1IP, SPATA2, TGFB2, PTBP3, DSE,
MAPRE2, MYO18A, ZRSR2, KCNN4, GGT5, TBPL1, MAN1A1, CCAR1, PIK3IP1, LAMP1, TAGLN2, CD8A, ASPM, MOB2, ARHGDIA, CSTF2T, MRPL54, GJA1, PEAK1, MED23, FIG4, ARSA, CPT1A, BCLAF1, SMG7,
CD47, LFNG, MRPS11, ATG2A, SLCO3A1, TMEM26, NUF2, CHML, APOBEC3H, MTX1, FRAT1, LIMD2, CABCOCO1, CHMP1A, ARID3A, ZC3H12D, MLYCD, RASSF2, RAG1, STX6, BCL2L1, ACSS1, RC3H1, SDHC, POLRMT,
SNRPD3, PPA1, TTI1, SLA, ARPC3, ARL8A, PDE4B, WDR48, TUBA1B, EIF4B, TRMT11, ZUP1, PRMT3, CCDC22, SGK3, ICOSLG, CD96, TDRD5, RGS18, RETREG1, C6orf62, SLC38A2, CHP1, LYPD6B, LSS,
TAF8, APBB1IP, ECT2L, UBXN7, CD46, TBC1D32, CABIN1, CYTH1, NUP50, ZNF281, FAM184A, PRDX5, SUSD6, TAF1A, CAMKK1, JMJD1C, RALA, NEURL3, TOR1AIP2, GATD3, GBE1, NDUFS7, VPREB3, DBNL, STK24,
SCCPDH, IRF6, KMO, ZNFX1, EPB41L2, AKT3, BAG6, IGSF8, PRSS57, PACC1, MACROH2A1, CR2, CALHM6, CITED2, MYO1C, ZNF574, EXOSC5, PID1, GTF3C6, COPB2, LTV1, RPL8, ZSCAN12, TAF1C, LIPA,
CD247, HNRNPH3, IPCEF1, GSN, PRR12, AGPAT3, CCDC138, RAB4B, CFAP410, SLC19A2, NDRG3, AURKAIP1, ARHGAP30, ETS1, WDR18, AXIN1, POLR2E, NDFIP1, TET1, STK17B, SRGN, CAMK1D, NLRC5, VAV1, LMNB2,
TMIE, NTN1, SLAMF7, PERP, DHX9, STAT5A, SLC9A9, MPP1, SAMD9L, SMU1, ELF1, PLAGL2, GCC2, UCK2, OXR1, HECA, PPIA, IARS2, SELENOP, PRMT2, NUP43, EP300, AXIN2, GNA11, SF3B5,
ATP2A3, FAM229B, UBE2H, IFI27L2, PLEKHG1, TRMT1L, ZWINT, NFIC, ATXN10, CYB5A, CIC, TIPARP, LPAR6, RMND5B, TRNAU1AP, TMEM115, TP53BP2, NCF2, VANGL2, CORO1B, RALY, GID4, FLII, ARMC2, CNKSR3,
AHCYL2, WASF2, ITIH5, VPS52, CBX6, SELP, TPGS1, PTPRC, ARAP2, GET3, HINT3, RWDD1, RNF2, DSTYK, APOE, PDLIM2, RNF167, SLC30A1, IL1RAP, BCKDHA, EGR2, CDC42EP4, CDKN2D, PWP2, ERP29,
SLC29A3, SUPT4H1, COTL1, TMEM184B, ATL2, NFKBIA, STK11, TOR1A, ARF3, RAD21, TBXA2R, DUSP23, POFUT4, CD74, CACYBP, ABL2, RHOBTB1, VSIR, IGSF9, FAM222A, TLR1, MLF2, NR3C1, CCND2, IPMK,
DCPH1, IL7R, SGPL1, DDIT4, DDX59, ZBTB2, OLFML2B, CYTIP, PPP1R9B, HDAC2, TMEM167B, ABI3, FDX2, IRF7, RHOF, PBX1, HERC3, SUSD2, MTHFD1L, LYST, ZBTB37, FKBP1A, PLAC8, MPZL1, RGS2,
KATNA1, ATP1B3, COLQ, NUS1, SRP68, CHST3, BTBD2, RGS16, NEK7, MINDY3, TYSND1, UST, OS9, NIT1, RAB33B, DARS2, FYN, EIF3G, ABTB2, SOWAHC, AGTRAP, NEK2, NENF, SELL, ITPKB,
RAB3GAP2, STAT6, ITCH, SOCS1, ATF6, HSF2, GRK2, CD4, GHITM, IPO9, OGFRL1, TSC22D3, JUP, AKNA, PIGM, TTC7A, STIM1, CCDC71, FN1, SRP9, POGK, GLRX2, RUNX3, CBY1, NFKBIB,
CCN6, NCKAP1L, SORT1, ZNF511, FLCN, UFC1, TLE5, CAMK4, ASF1A, TAF5L, ALDH9A1, CTSD, TRPC4AP, NT5DC1, RPS3, SEC22C, SYF2, EPB41, INPP4B, CEP85, PCED1B, METTL18, SDE2, FLVCR1, AGFG2,
USF1, SERINC5, MPC2, GINM1, FKBP4, ARID4A, DNAJC6, IL20RA, PLA2G4A, SERINC3, TMEM259, REEP3, VCPIP1, NCSTN, BMF, TES, PFKL, TM9SF2, ARPC5, SBNO2, PFDN2, CAMSAP2, LBR, KLF3, SNIP1,
CRY1, IGF2BP1, F13A1, RHOA, GFER, PRTN3, STIP1, NDUFS2, MATK, MAP3K5, SCARB2, MCM3AP, BCR, KCTD3, XPA, DERL3, DOHH, FAAH, PPOX, CEP57L1, SEC23A, RHEB, PYCR2, TRIB2, DHRS3,
BAHD1, MARCKS, WDFY4, COPZ1, SPOCK2, RANBP2, CCDC28A, BROX, LY6D, NUDC, STAT5B, TIMM17A, LATS1, LRRC20, VPS26A, EGR1, SRF, RPS15, IKZF3, RCAN3, CEP85L, EIF3H, CD53, GPX4, MAFB,
C21orf91, SNRPB, USP21, ALS2CL, FUCA2, HHAT, CHRNA9, UPB1, CD84, REEP4, RERE, PSD4, LRP11, LRRC75B, UHMK1, GAMT, PFN1, PREP, GTPBP1, PRKAR1A, TGFBR2, SH2D3C, LACTB2, CYTH3, HLA-DQA1,
ZNF319, GIMAP1, TUBB, MMP11, PCSK4, DDAH2, GABPB1, ACBD3, KARS1, PSME1, HMG20A, DDT, SESN1, DOCK8, EGR3, PSEN2, TRAF3IP2, PRG4, INAVA, PAF1, HMGA1, PPIL4, EIF4E3, TRAF3IP3, RASGRP1,
TSPAN13, MYB, TXLNB, IRF9, MYLIP, STX7, RABAC1, ARHGEF18, PCBP3, SIPA1, PHF19, CDK19, S1PR1, CD244, WDFY1, CHI3L1, MCU, TGFB1, EPSTI1, FGD3, AQP11, GOLPH3, CSNK1D, IK, SERPINE2,
SUPT6H, KCNJ10, PIP4K2A, PALD1, SLC40A1, SMIM24, CSRNP1, STRN, EAF1, IL10RB, RGCC, EZR, TMC8, UBXN6, SLC35D3, CEP350, ZFYVE26, CD164, PRRC2C, ITPRIP, CSNK1G2, SATB1, BATF3, SCML4, B2M,
PCNT, MYH9, GGT1, ASCC3, FCER1G, AKAP12, TINAGL1, SCAND1, RNASET2, SIN3A, OPN3, DTL, MRTFA, MAF1, KIAA2013, ZNRF1, C1orf21, NCOA7, PTMS, RTL6, ACVR1B, EXO1, DDX21, IL22RA2, RBM8A,
GOT1, DUSP2, CENPW, HCFC2, GLIPR2, MYC, SIRT2, CRELD2, PRKCQ, SLC19A1, TAF7, ATP6V1F, PRDM1, B4GALT3, SAR1A, ARID5B, RBM38, HSD17B7, RPS2, SLC6A19, TUBB2A, CEP170, NIPAL3, PAQR8, LAMC1,
RABGAP1L, ARPC1B, EPHX1, NDUFA13, APOA2, YTHDF2, NDUFB7, B4GALNT1, DEDD, TSPYL4, IL21R, NSL1, SUN2, LMF1, PHACTR4, MRPS14, ZNF221, ATP5PO, KBTBD11, MSN, CD34, TMEM134, CRIP1, MAP1LC3B, UBE2D1,
GAPDH, UTRN, COL18A1, BACH2, SLAMF1, B4GALT5, SOAT1, RAB32, CALCOCO1, PTBP1, TIPRL, ATP1B1, TOMM40L, ZNRD2, LPP, MCM9, SAC3D1, HBS1L, RAB5IF, EIF4EBP2, MICU1, TMEM9, SLC44A1, NPL, PSMB7,
MR1, SASH3, COP1, RNF7, C1orf226, PLPP2, DNAJC1, H3-3A, ABCA7, SCP2, ABCF1, PRRC2B, ZNF582, CALCRL, CHST11, RBM7, ESR1, TRPM2, PDCD4, HIVEP2, PIK3CD, R3HCC1L, CD5, SYK, SMPDL3A,
RALGPS2, SUCO, PGAP6, TAPBPL, PRKAG1, PPM1D, RALBP1, ATP2C1, RPF2, NME7, ITGB7, SCYL3, NRP2, TATDN3, RNF213, YBEY, BOP1, NCLN, IGHMBP2, SMYD2, MGA, GPANK1, SPECC1L, GPR132, SLC16A9,
SH3BGRL3, GPATCH8, ZNF628, TPR, JUND, MIF, TUBE1, PQBP1, FBXO30, MSH2, SMARCB1, ZBTB18, C1orf74, PSMD3, ITM2A, DCAF13, IL6ST, WIPF1, SLC16A10, RBM44, TMED10, PTPRK, GALNT12, IL18R1, VAMP4,
FBXO5, CCL25, ANGEL2, KLHDC9, SUGT1, STX11, GABARAPL2, NIPBL, RETREG3, ARHGAP18, TRIM26, LSP1, CHCHD10, RCOR3, FZR1, RPP25L, JOSD1, FTH1, DNAH14, EPM2A, KREMEN1, SELPLG, NVL, PLXNA2, PEX19,
BPNT1, EIF3L, ZNF518A, HNRNPUL2, NCKAP5L, PCNA, ACTG1, MAP7, DRC8, LSM2, ULBP1, ADO, REEP5, ATG101, ELANE, PBXIP1, IER5, RPLP1, NELFE, GIMAP8, AIM2, COX7A2L, MRPS12, CD28, CLTA,
CRNKL1, CAPN2, DDX17, TUBA1A, ZNF365, ARHGAP4, PRMT2IP, UBE2M, FH, LIN9, ZBTB41, RTF1, HNRNPUL1, PTK2B, PPP2R5C, CCND3, MTRF1L, THOP1, REL, REV3L, PIAS4, PSMB8, NEDD8, PRKD2, PPIB,
ADPRH, PTPRCAP, CREG1, TSC22D1, ARID1B, ANXA2, ENTREP3, MFSD12, ST6GAL1, HEXIM1, RAB36, FOXO3, CDKN1B, ADGRE5, GRK6, USO1, STOX1, TAF9B, STXBP5, SFT2D2, NOP53, BLZF1, FBXO28, GPATCH2, FBL,
RCBTB2
